Organism: Homo sapiens
Source: Enrichr library LINCS L1000 Chem Pert
Set type: genes differentially expressed after treatment with a drug or compound
Resource: https://clue.io/

Up-regulated or higher (95):
- ACD (ACD shelterin complex subunit and telomerase recruitment factor)
- AKAP9 (A-kinase anchoring protein 9)
- ALG12 (ALG12 alpha-1,6-mannosyltransferase)
- ATOSB (atos homolog B)
- ATP6V0A1 (ATPase H+ transporting V0 subunit a1)
- ATXN10 (ataxin 10)
- BAZ2A (bromodomain adjacent to zinc finger domain 2A)
- BRD3OS (BRD3 opposite strand)
- C2CD5 (C2 calcium dependent domain containing 5)
- CD40 (CD40 molecule)
- CEP76 (centrosomal protein 76)
- CFH (complement factor H)
- CLIP1 (CAP-Gly domain containing linker protein 1)
- COPS7B (COP9 signalosome subunit 7B)
- COPS8 (COP9 signalosome subunit 8)
- CPD (carboxypeptidase D)
- CTSL (cathepsin L)
- DECR2 (2,4-dienoyl-CoA reductase 2)
- FERMT2 (FERM domain containing kindlin 2)
- FHL2 (four and a half LIM domains 2)
- FOXC2 (forkhead box C2)
- GAPDH (glyceraldehyde-3-phosphate dehydrogenase)
- GOLGA1 (golgin A1)
- HMGA2 (high mobility group AT-hook 2)
- HSPG2 (heparan sulfate proteoglycan 2)
- HUNK (hormonally up-regulated Neu-associated kinase)
- HUS1 (HUS1 checkpoint clamp component)
- IDUA (alpha-L-iduronidase)
- IFT81 (intraflagellar transport 81)
- IGFBP6 (insulin like growth factor binding protein 6)
- IGHM (immunoglobulin heavy constant mu)
- IL15 (interleukin 15)
- IL16 (interleukin 16)
- ITCH (itchy E3 ubiquitin protein ligase)
- ITGA2 (integrin subunit alpha 2)
- ITGB1BP1 (integrin subunit beta 1 binding protein 1)
- ITGB4 (integrin subunit beta 4)
- JPT2 (Jupiter microtubule associated homolog 2)
- KAZALD1 (Kazal type serine peptidase inhibitor domain 1)
- KAZN (kazrin, periplakin interacting protein)
- KCNA2 (potassium voltage-gated channel subfamily A member 2)
- KCND3 (potassium voltage-gated channel subfamily D member 3)
- KCNJ12 (potassium inwardly rectifying channel subfamily J member 12)
- KCNK5 (potassium two pore domain channel subfamily K member 5)
- KCNMA1 (potassium calcium-activated channel subfamily M alpha 1)
- KDM3A (lysine demethylase 3A)
- KIF18B (kinesin family member 18B)
- KLHL26 (kelch like family member 26)
- KLHL9 (kelch like family member 9)
- KRT4 (keratin 4)
- KRT8P12 (keratin 8 pseudogene 12)
- LDOC1 (LDOC1 regulator of NFKB signaling)
- LETM1 (leucine zipper and EF-hand containing transmembrane protein 1)
- LMO4 (LIM domain only 4)
- LMX1B (LIM homeobox transcription factor 1 beta)
- LOX (lysyl oxidase)
- MAP2K2 (mitogen-activated protein kinase kinase 2)
- MAP3K7 (mitogen-activated protein kinase kinase kinase 7)
- MARF1 (meiosis regulator and mRNA stability factor 1)
- MARS1 (methionyl-tRNA synthetase 1)
- NBR1 (NBR1 autophagy cargo receptor)
- NCR3 (natural cytotoxicity triggering receptor 3)
- NPM1 (nucleophosmin 1)
- NPRL3 (NPR3 like, GATOR1 complex subunit)
- NRXN2 (neurexin 2)
- PATJ (PATJ crumbs cell polarity complex component)
- PAX4 (paired box 4)
- PCNA (proliferating cell nuclear antigen)
- PIGF (phosphatidylinositol glycan anchor biosynthesis class F)
- PIH1D1 (PIH1 domain containing 1)
- PLCE1 (phospholipase C epsilon 1)
- POU3F2 (POU class 3 homeobox 2)
- PRPF18 (pre-mRNA processing factor 18)
- PTPN21 (protein tyrosine phosphatase non-receptor type 21)
- PTPRC (protein tyrosine phosphatase receptor type C)
- RABEPK (Rab9 effector protein with kelch motifs)
- RPAIN (RPA interacting protein)
- SHTN1 (shootin 1)
- SOS2 (SOS Ras/Rho guanine nucleotide exchange factor 2)
- SYTL2 (synaptotagmin like 2)
- TAF1A (TATA-box binding protein associated factor, RNA polymerase I subunit A)
- TAPBPL (TAP binding protein like)
- TBC1D13 (TBC1 domain family member 13)
- TCTN1 (tectonic family member 1)
- TDRD3 (tudor domain containing 3)
- TM4SF1 (transmembrane 4 L six family member 1)
- UBR7 (ubiquitin protein ligase E3 component n-recognin 7)
- ZBTB24 (zinc finger and BTB domain containing 24)
- ZKSCAN4 (zinc finger with KRAB and SCAN domains 4)
- ZNF329 (zinc finger protein 329)
- ZSWIM1 (zinc finger SWIM-type containing 1)
- ZWILCH (zwilch kinetochore protein)
- ZWINT (ZW10 interacting kinetochore protein)
- ZXDB (zinc finger X-linked duplicated B)
- ZXDC (ZXD family zinc finger C)

Down-regulated or lower (84):
- ABCC6 (ATP binding cassette subfamily C member 6)
- ABCD3 (ATP binding cassette subfamily D member 3)
- ACHE (acetylcholinesterase (Yt blood group))
- ACTL7A (actin like 7A)
- ADCY2 (adenylate cyclase 2)
- ADM (adrenomedullin)
- ADRB3 (adrenoceptor beta 3)
- AGK (acylglycerol kinase)
- AP1M2 (adaptor related protein complex 1 subunit mu 2)
- AP3S2 (adaptor related protein complex 3 subunit sigma 2)
- ARFRP1 (ARF related protein 1)
- ARMC8 (armadillo repeat containing 8)
- ARPC4 (actin related protein 2/3 complex subunit 4)
- ARPP19 (cAMP regulated phosphoprotein 19)
- ASS1 (argininosuccinate synthase 1)
- ATF4 (activating transcription factor 4)
- ATOX1 (antioxidant 1 copper chaperone)
- ATP2C1 (ATPase secretory pathway Ca2+ transporting 1)
- ATP6V1E1 (ATPase H+ transporting V1 subunit E1)
- ATXN7L1 (ataxin 7 like 1)
- B3GALT1 (beta-1,3-galactosyltransferase 1)
- BABAM2 (BRISC and BRCA1 A complex member 2)
- BBX (BBX high mobility group box domain containing)
- BCKDK (branched chain keto acid dehydrogenase kinase)
- BCR (BCR activator of RhoGEF and GTPase)
- BDH2 (3-hydroxybutyrate dehydrogenase 2)
- BECN1 (beclin 1)
- BGN (biglycan)
- BLK (BLK proto-oncogene, Src family tyrosine kinase)
- C6orf62 (chromosome 6 open reading frame 62)
- CASP10 (caspase 10)
- CBFB (core-binding factor subunit beta)
- CCL22 (C-C motif chemokine ligand 22)
- CCR2 (C-C motif chemokine receptor 2)
- CENPM (centromere protein M)
- CFAP20 (cilia and flagella associated protein 20)
- CIB2 (calcium and integrin binding family member 2)
- CLEC16A (C-type lectin domain containing 16A)
- CMKLR1 (chemerin chemokine-like receptor 1)
- CNDP2 (carnosine dipeptidase 2)
- COG2 (component of oligomeric golgi complex 2)
- COPS8 (COP9 signalosome subunit 8)
- CPS1 (carbamoyl-phosphate synthase 1)
- CSRP1 (cysteine and glycine rich protein 1)
- CYP1A1 (cytochrome P450 family 1 subfamily A member 1)
- DAG1 (dystroglycan 1)
- DIAPH2-AS1 (DIAPH2 antisense RNA 1)
- DNAJC9 (DnaJ heat shock protein family (Hsp40) member C9)
- DOK4 (docking protein 4)
- DSCR4 (Down syndrome critical region 4)
- DSP (desmoplakin)
- DYNLL1 (dynein light chain LC8-type 1)
- EHD1 (EH domain containing 1)
- EIF1AX (eukaryotic translation initiation factor 1A X-linked)
- ELK4 (ETS transcription factor ELK4)
- EPHA3 (EPH receptor A3)
- FAM222B (family with sequence similarity 222 member B)
- FBRS (fibrosin)
- FGF18 (fibroblast growth factor 18)
- FLOT1 (flotillin 1)
- FMO2 (flavin containing dimethylaniline monoxygenase 2)
- GAP43 (growth associated protein 43)
- GATA3 (GATA binding protein 3)
- GPAA1 (glycosylphosphatidylinositol anchor attachment 1)
- GYG2 (glycogenin 2)
- H2AC11 (H2A clustered histone 11)
- HEG1 (heart development protein with EGF like domains 1)
- HSPA1A (heat shock protein family A (Hsp70) member 1A)
- HSPH1 (heat shock protein family H (Hsp110) member 1)
- IL1B (interleukin 1 beta)
- KDSR (3-ketodihydrosphingosine reductase)
- KIF2C (kinesin family member 2C)
- KRT10 (keratin 10)
- LYRM1 (LYR motif containing 1)
- MELK (maternal embryonic leucine zipper kinase)
- MOK (MOK protein kinase)
- OLFML2B (olfactomedin like 2B)
- OPLAH (5-oxoprolinase, ATP-hydrolysing)
- PIN1 (peptidylprolyl cis/trans isomerase, NIMA-interacting 1)
- PRR7 (proline rich 7, synaptic)
- RETREG2 (reticulophagy regulator family member 2)
- SGF29 (SAGA complex associated factor 29)
- SPATA6 (spermatogenesis associated 6)
- TSPAN3 (tetraspanin 3)

Set: CPC006 HCC15 6H-ag14361-25.0
